Gene list: LY-294002-6976
Species: Homo sapiens
Database: Harmonizome dataset CMAP Signatures of Differentially Expressed Genes for Small Molecules
Set type: small molecule perturbation
Association: gene-small molecule associations by differential expression of gene following small molecule perturbation
Measurement: gene expression by microarray

Increased expression (98):
ALDH3B1 ALMS1 ANXA2P3 ARHGAP33 ARHGEF11 B3GNT3 CASP8 CASZ1 CELSR2 CIC CUL9 DDR1-DT DTNA DZIP3 EIF2S2 ERAP1 FAM110B FAM193B FAM53B FGD6 FILIP1L FKSG49 FZD7 GLDC GLYR1
GNAT2 GPRASP1 HEXA HPS4 IRF1 IRF6 JAG1 KCNK12 KIAA0485 LAT2 LMO2 LPIN1 LRRC14 LRRC37A3 LRRFIP1 LSM14B LSS MAPT MED15 MMP15 NCAPH2 NDST1 NEBL NOP16 NPIPB3
NUMA1 OPLAH OR3A3 PALM PAQR6 PATZ1 PAX5 PDE4DIP PENK PIP5K1C PLCB1 PPM1F PXDC1 RAD54B RBCK1 RBFOX1 RECK RNF123 RPL35A RPS14 RRBP1 RTEL1 RUNX1 SAA4 SCD5
SFI1 SFXN3 SH3GL3 SLC1A4 SLC25A16 SLC35C1 SMG5 SPG21 STAG3L1 TAF4B TFAP4 THBS1 TIMELESS TLR5 TMC5 TRIM25 UBTD1 UTRN VDAC3 VIPR2 VPS39 ZFP37 ZNF783

Decreased expression (99):
- ABCC6 (ATP binding cassette subfamily C member 6)
- ADPRM (ADP-ribose/CDP-alcohol diphosphatase, manganese dependent)
- AGBL5 (AGBL carboxypeptidase 5)
- ANKRD13C-DT (ANKRD13C divergent transcript)
- ANKRD28 (ankyrin repeat domain 28)
- BATF (basic leucine zipper ATF-like transcription factor)
- BBS4 (Bardet-Biedl syndrome 4)
- BPGM (bisphosphoglycerate mutase)
- BTF3P12 (basic transcription factor 3 pseudogene 12)
- C1GALT1 (core 1 synthase, glycoprotein-N-acetylgalactosamine 3-beta-galactosyltransferase 1)
- CCDC85C (coiled-coil domain containing 85C)
- CCDC88C (coiled-coil and HOOK domain protein 88C)
- CCDC91 (coiled-coil domain containing 91)
- CDC42BPB (CDC42 binding protein kinase beta)
- CDK5RAP2 (CDK5 regulatory subunit associated protein 2)
- CEBPZ (CCAAT enhancer binding protein zeta)
- CLPP (caseinolytic mitochondrial matrix peptidase proteolytic subunit)
- CNPY3 (canopy FGF signaling regulator 3)
- CSTA (cystatin A)
- CUEDC1 (CUE domain containing 1)
- DNAAF2 (dynein axonemal assembly factor 2)
- DNAL4 (dynein axonemal light chain 4)
- DRC8 (dynein regulatory complex subunit 8)
- DVL1 (dishevelled segment polarity protein 1)
- EFHD2 (EF-hand domain family member D2)
- ERMAP (erythroblast membrane associated protein (Scianna blood group))
- FAM86C1P (family with sequence similarity 86 member C1, pseudogene)
- FBXO31 (F-box protein 31)
- FOSL1 (FOS like 1, AP-1 transcription factor subunit)
- FXN (frataxin)
- GALK1 (galactokinase 1)
- GIT2 (GIT ArfGAP 2)
- GLCE (glucuronic acid epimerase)
- GMPPA (GDP-mannose pyrophosphorylase A)
- GNB1L (G protein subunit beta 1 like)
- GTF2F2 (general transcription factor IIF subunit 2)
- H1-2 (H1.2 linker histone, cluster member)
- HLA-J (major histocompatibility complex, class I, J (pseudogene))
- HMGB3P1 (high mobility group box 3 pseudogene 1)
- HOXA5 (homeobox A5)
- IFNGR2 (interferon gamma receptor 2)
- IMPDH1 (inosine monophosphate dehydrogenase 1)
- ING3 (inhibitor of growth family member 3)
- ITGA5 (integrin subunit alpha 5)
- JUNB (JunB proto-oncogene, AP-1 transcription factor subunit)
- KIZ (kizuna centrosomal protein)
- KLHL21 (kelch like family member 21)
- LIN7A (lin-7 cell polarity scaffold A)
- LINC00339 (long independently transcribed non-coding RNA 339)
- LRRC37A2 (leucine rich repeat containing 37 member A2)
- LRRC8E (leucine rich repeat containing 8 VRAC subunit E)
- LYPD1 (LY6/PLAUR domain containing 1)
- MAFB (MAF bZIP transcription factor B)
- MTCL1 (microtubule crosslinking factor 1)
- NDUFS7 (NADH:ubiquinone oxidoreductase core subunit S7)
- NECTIN2 (nectin cell adhesion molecule 2)
- NINJ1 (ninjurin 1)
- NUS1P3 (NUS1 pseudogene 3)
- OR7E156P (olfactory receptor family 7 subfamily E member 156 pseudogene)
- OR7E37P (olfactory receptor family 7 subfamily E member 37 pseudogene)
- PCSK1N (proprotein convertase subtilisin/kexin type 1 inhibitor)
- PIN1 (peptidylprolyl cis/trans isomerase, NIMA-interacting 1)
- PPT2 (palmitoyl-protein thioesterase 2)
- PRR7 (proline rich 7, synaptic)
- PSTPIP2 (proline-serine-threonine phosphatase interacting protein 2)
- PYCR3 (pyrroline-5-carboxylate reductase 3)
- RAPGEFL1 (Rap guanine nucleotide exchange factor like 1)
- RASSF1 (Ras association domain family member 1)
- RGS19 (regulator of G protein signaling 19)
- RIBC2 (RIB43A domain with coiled-coils 2)
- S100A4 (S100 calcium binding protein A4)
- SF3A2 (splicing factor 3a subunit 2)
- SFT2D2 (SFT2 domain containing 2)
- SH2B3 (SH2B adaptor protein 3)
- SLC2A6 (solute carrier family 2 member 6)
- SLC4A1AP (solute carrier family 4 member 1 adaptor protein)
- SMAGP (small cell adhesion glycoprotein)
- SMARCB1 (SWI/SNF related BAF chromatin remodeling complex subunit B1)
- SNUPN (snurportin 1)
- SNX24 (sorting nexin 24)
- SPSB1 (splA/ryanodine receptor domain and SOCS box containing 1)
- STAG3L4 (STAG3 cohesin complex component like 4 (pseudogene))
- SYT17 (synaptotagmin 17)
- TBL1XR1 (TBL1X/Y related 1)
- TEDC2 (tubulin epsilon and delta complex 2)
- TESK2 (testis associated actin remodelling kinase 2)
- TFF3 (trefoil factor 3)
- TIMM50 (translocase of inner mitochondrial membrane 50)
- TRMU (tRNA mitochondrial 2-thiouridylase)
- TSPAN1 (tetraspanin 1)
- TTC4 (tetratricopeptide repeat domain 4)
- ULBP2 (UL16 binding protein 2)
- VASH2 (vasohibin 2)
- VGF (VGF nerve growth factor inducible)
- XRCC2 (X-ray repair cross complementing 2)
- ZDHHC18 (zDHHC palmitoyltransferase 18)
- ZNF211 (zinc finger protein 211)
- ZNF280D (zinc finger protein 280D)
- ZNF350 (zinc finger protein 350)
